# GSK1059615_COLO 205

Organism: Homo sapiens
Source: Harmonizome dataset Tahoe Therapeutics Tahoe 100M Perturbation Atlas
Set type: drug perturbation
Association: gene-drug perturbation associations by differential expression of gene following drug perturbation
Measurement: gene expression by RNA-seq

GSK1059615 perturbation in COLO 205 cell line (Tahoe Therapeutics)

Increased expression (100):
B2M, GAPDH, SCD, FTL, EIF1, TPT1, HLA-B, B4GALT5, RPL35A, RPS6, FTH1, RPLP1, PABPC1, GULP1, MAP3K5, HSP90B1, LMO7, RPL11, GCLC, MT2A, KAZN, GPC5, ITGA2, RPL37, RPLP0,
RPL34, RPS19, SYNE2, RPL19, TXNRD1, RPL26, SAMD4A, MATR3, RPL23, RPL12, RPS8, ERN1, SIPA1L2, UGCG, SOD2, DSTN, HLA-A, PTMA, AHI1, GOLGB1, PHF3, N4BP2L2, GPCPD1, HSP90AA1, RPS13,
ATF4, RPL30, RHOBTB3, UBE2B, SLC38A1, RPS20, GFPT1, RBM39, RPS23, MTDH, RPL31, H3-3B, TAF1D, NFKBIZ, RPS24, RPS27, RNF149, SREBF2, RPL37A, RPL27A, RACK1, AKAP13, ARID4B, RPS12, ERO1A,
CSTB, AKAP9, RPL38, SEC31A, CDCP1, RPS14, RAB6A, IRF2BP2, RPS16, FNBP4, HSPA9, RPL7L1, RPL18, COPB2, RPS17, RPS29, RPL7, S100P, RPS28, RIPK2, DNAJC3, RPL36A, DST, GOLGA2, EPS8

Decreased expression (100):
DNAJC15 GMDS ARHGAP26 INTS6 PRKCA CYP3A5 STAT1 EPSTI1 NPSR1 CHST11 SP100 MX1 RIGI ZMYND8 ANXA2 EGLN3 ITGA6 HCN1 MAML2 STS RAD51B AHNAK VCL MSI2 STK39
MX2 NAALADL2 ARHGEF38 PRELID2 SNTB1 SMAD3 UBC RUNX1 EPHB2 PLSCR1 EZR ANKRD10 TSHZ2 IGF1R DDX60 SSH2 JUN ATP11A AGAP1 EFNB2 NCKAP5 AREG RNF213 SORBS1 MLPH
NKD1 LPP ERBIN LYZ RSAD2 OAS2 SLC12A2 SQSTM1 GRIN2B ZSWIM6 TRIO CATSPERB CSTPP1 ATXN1 PKM SH3PXD2A FNDC3B HDAC4 ASPH CMIP MYH9 BTBD9 XAF1 LAMA4 POF1B
PARP14 MEIS2 VMP1 TRERF1 TNS4 RAB7A SPATA13 DSCAML1 MECOM SHB DDX60L TBC1D22A EPB41L1 FAT1 TBL1XR1 DENND1A SAMD12 GBE1 DOCK1 SPTBN1 PADI1 DSPP ABLIM1 RABGAP1L CTNNA1
